Organism: Homo sapiens
Source: Harmonizome dataset LINCS L1000 CMAP Signatures of Differentially Expressed Genes for Small Molecules
Set type: small molecule perturbation
Association: gene-small molecule associations by differential expression of gene following small molecule perturbation
Measurement: gene expression by L1000 assay

Increased expression (59):
PHLDA1, RBP1, LGALS8, IRS1, MDK, SPP1, RGS2, RAP2C, MMP1, PIK3R1, WAC, DAB2, IER5, CDKN1A, MAFB, BHLHE41, GADD45A, CCL4, PPP1R15A, NCAM1, TRIM22, CCND2, SEL1L3, EPCAM, BEX4,
1060P11.3, ADO, LYN, RSL1D1, EMP3, SLC30A1, MAFF, CES1, CTSB, SMAD7, FCER1G, LY86, IFI27, RUNX3, PDGFC, MSLN, IFITM1, HMOX1, MINDY1, GADD45B, ALOX5, PLEKHF2, SERPINA1, YPEL5, ZMAT3,
CFLAR, CPB1, ZNF264, ENO2, TPP1, FOLR1, CCN2, C6orf62, ABCG2

Decreased expression (31):
- ADGRG6 (adhesion G protein-coupled receptor G6)
- ATF5 (activating transcription factor 5)
- ATP1B1 (ATPase Na+/K+ transporting subunit beta 1)
- CCNA2 (cyclin A2)
- CCND1 (cyclin D1)
- CD36 (CD36 molecule (CD36 blood group))
- CDC20 (cell division cycle 20)
- CDC25B (cell division cycle 25B)
- CKAP4 (cytoskeleton associated protein 4)
- EZH2 (enhancer of zeste 2 polycomb repressive complex 2 subunit)
- HMG20B (high mobility group 20B)
- HPGD (15-hydroxyprostaglandin dehydrogenase)
- IFIT1 (interferon induced protein with tetratricopeptide repeats 1)
- JPT1 (Jupiter microtubule associated homolog 1)
- LIMCH1 (LIM and calponin homology domains 1)
- MRPS16 (mitochondrial ribosomal protein S16)
- MYBPC1 (myosin binding protein C1)
- MYC (MYC proto-oncogene, bHLH transcription factor)
- NETO2 (neuropilin and tolloid like 2)
- NFIB (nuclear factor I B)
- NTRK2 (neurotrophic receptor tyrosine kinase 2)
- PIP (prolactin induced protein)
- PNP (purine nucleoside phosphorylase)
- PSMG1 (proteasome assembly chaperone 1)
- RPL39L (ribosomal protein L39 like)
- TFRC (transferrin receptor)
- TMEM97 (transmembrane protein 97)
- TP53 (tumor protein p53)
- TSPO (translocator protein)
- TYRP1 (tyrosinase related protein 1)
- UBE3C (ubiquitin protein ligase E3C)

Gene set: BRD-K19220233_JNK-9L_LNCAP_24_h_1.11_um
